Silenced gene: SELENBP1
Species: Homo sapiens
Database: CM4AI KOLF21J CRISPRi Gene Perturbation Atlas, Harmonizome

Up-regulated genes (259):
UBE2G1, DNAJC22, BCAS1, FMO3, EXOC6B, RPH3A, CFAP70, CCNP, CDH17, MAEL, SSC5D, SLC31A2, ISM2, PCDHB14, DPP3, LOXL4, RNASE9, SPATA16, ZNF407, CIMIP2C, ZBTB10, CPLX4, ADAT3, KCNH7, CLEC4D,
LGSN, ITGB3, ABCG8, ABCG5, GPAT2, SPATA31H1, RASL10A, PCDHGA7, TEX48, SUSD1, RAD21L1, LRRC61, OR10A2, RBFOX3, XCR1, MLC1, MYO7B, NFIB, ITGA10, PSMA8, PLPP1, ZNF648, TMEM196, ZNF816, GNLY,
SCARF1, RIPK3, SLC48A1, CA1, LRRC14, AP3M2, IGSF8, RYR2, MELK, NCOA1, MAT2B, A1CF, ABO, DGAT2L6, CELF2, IL31RA, PLET1, PPP3CC, RAB29, SLC22A25, NLRP14, SLC30A3, IL27, C22orf42, POLR2D,
YPEL4, PRDM7, CCNT2, COL15A1, GOLGA6B, MAMDC4, TMEM238L, SPINK13, INVS, RIPOR1, PCDHGA12, CSDC2, CRYBG1, FZR1, PDZD2, RFTN2, LHX1, WFDC10A, GRB10, STX11, PGR, SOWAHB, CABS1, ZDHHC5, SLC5A9,
SLITRK1, AGXT2, AKR7A3, FMO2, CIDEB, SEMA4F, CDH15, SLC26A3, SLC6A3, DNAI2, SLC60A1, CPO, DNM2, F11, CMTR1, TMEM204, CD248, KHDC3L, ZFP3, SULT2A1, RSPH1, MFSD12, SYTL3, PTGER2, AP1M1,
IRAK2, NRXN3, AMDHD1, NOXRED1, PCDHA3, HAS1, MT1A, DNPH1, NLRP3, TRIM24, KLF1, HORMAD1, HSD11B1, CLEC1A, ZNF717, KLK4, CCDC188, TAS2R31, ATE1, H3C14, FFAR4, ABLIM3, PLEKHS1, CATSPERD, CCDC27,
TNPO1, CD68, FTCDNL1, LTBP2, ZNF497, TMEM225B, HRH1, UBE2L5, RPEL1, GDF7, IL16, OTP, MPZL1, ELK3, HHIPL2, UPK1A, PTH2, CCDC9B, LTB4R2, ABCA13, TOP1, RUNX3, CHD2, GOLGA8N, TRIM15,
TNFRSF13B, HTR4, NR2F1, TAS1R1, TIGIT, RIPPLY1, PROC, REN, KLK6, PNMA8B, CHRM4, SCAMP3, TNFRSF6B, LRRC38, CCDC92, TUBA4B, NWD2, LPAR5, PROB1, CXCL13, DIO3, DNAJC16, PPP4R3A, CSRP3, NPY,
ZNF827, ZKSCAN2, PSMD3, MAPRE2, COL8A1, FBXO40, ZAR1L, ABCC2, CD226, CYSRT1, CYP27B1, DLL4, C1orf202, CIRBP, C1QL2, SLC6A12, RFLNB, NLRC4, RNASE1, C10orf67, SERPINB3, LIPJ, CARD18, FADS6, KLHL35,
SMAD3, SLC6A2, PSCA, PAX7, HHLA2, PGC, TRADD, HAL, GDF6, TPTE2, ANXA9, SLC36A3, LOC124903233, EPX, GCSAM, CLDN9, ORMDL1, ABCB1, KBTBD11, LOC730098, TMEM86A, GPR83, ANKRD34A, ASCL5, GPR26,
UBE2O, KCNJ8, KCNK9, SRSF2, GLRB, ITGA11, KCNH8, DBX2, ATP1A4
